# LJP005 A375 24H-PD-184352-10

Organism: Homo sapiens
Source: Enrichr library LINCS L1000 Chem Pert
Set type: genes differentially expressed after treatment with a drug or compound
Resource: https://clue.io/

Up-regulated or higher (101):
- HMOX1 (heme oxygenase 1)
- ALDH6A1 (aldehyde dehydrogenase 6 family member A1)
- ATF3 (activating transcription factor 3)
- GPNMB (glycoprotein nmb)
- TPD52L1 (TPD52 like 1)
- FEZ1 (fasciculation and elongation protein zeta 1)
- PTP4A3 (protein tyrosine phosphatase 4A3)
- PCP4 (Purkinje cell protein 4)
- H2AC6 (H2A clustered histone 6)
- DECR1 (2,4-dienoyl-CoA reductase 1)
- ASS1 (argininosuccinate synthase 1)
- UCP2 (uncoupling protein 2)
- SLC67A1 (solute carrier family 67 member 1)
- NUPR1 (nuclear protein 1, transcriptional regulator)
- MVP (major vault protein)
- ACKR3 (atypical chemokine receptor 3)
- SPON2 (spondin 2)
- FTH1 (ferritin heavy chain 1)
- IQCK (IQ motif containing K)
- GPRC5B (G protein-coupled receptor class C group 5 member B)
- PIR (pirin)
- FOLR1 (folate receptor alpha)
- SNAI2 (snail family transcriptional repressor 2)
- CRYAB (crystallin alpha B)
- NEAT1 (nuclear paraspeckle assembly transcript 1)
- MATN2 (matrilin 2)
- ANXA4 (annexin A4)
- SOX2 (SRY-box transcription factor 2)
- ALDH3A2 (aldehyde dehydrogenase 3 family member A2)
- SNHG32 (small nucleolar RNA host gene 32)
- GPC1 (glypican 1)
- GSDMB (gasdermin B)
- CDKN1A (cyclin dependent kinase inhibitor 1A)
- CCN3 (cellular communication network factor 3)
- PTN (pleiotrophin)
- TNNC1 (troponin C1, slow skeletal and cardiac type)
- RABAC1 (Rab acceptor 1)
- CBLB (Cbl proto-oncogene B)
- YPEL5 (yippee like 5)
- VAV3 (vav guanine nucleotide exchange factor 3)
- JUN (Jun proto-oncogene, AP-1 transcription factor subunit)
- MEF2C (myocyte enhancer factor 2C)
- RETREG1 (reticulophagy regulator 1)
- TP53TG1 (TP53 target 1)
- FCGBP (Fc gamma binding protein)
- RBKS (ribokinase)
- ST6GALNAC2 (ST6 N-acetylgalactosaminide alpha-2,6-sialyltransferase 2)
- MYLK (myosin light chain kinase)
- CHAC1 (ChaC glutathione specific gamma-glutamylcyclotransferase 1)
- OPTN (optineurin)
- WIPI1 (WD repeat domain, phosphoinositide interacting 1)
- OSBPL9 (oxysterol binding protein like 9)
- RPL31 (ribosomal protein L31)
- MXRA5 (matrix remodeling associated 5)
- IRF9 (interferon regulatory factor 9)
- IFI6 (interferon alpha inducible protein 6)
- ORAI3 (ORAI calcium release-activated calcium modulator 3)
- ATP1B1 (ATPase Na+/K+ transporting subunit beta 1)
- SIDT2 (SID1 transmembrane family member 2)
- ACTG2 (actin gamma 2, smooth muscle)
- DNAJB2 (DnaJ heat shock protein family (Hsp40) member B2)
- KLHL24 (kelch like family member 24)
- SIL1 (SIL1 nucleotide exchange factor)
- FDXR (ferredoxin reductase)
- PAPSS2 (3'-phosphoadenosine 5'-phosphosulfate synthase 2)
- RBP1 (retinol binding protein 1)
- EPHX1 (epoxide hydrolase 1)
- CES2 (carboxylesterase 2)
- RGS1 (regulator of G protein signaling 1)
- ABHD4 (abhydrolase domain containing 4, N-acyl phospholipase B)
- MINDY1 (MINDY lysine 48 deubiquitinase 1)
- GRB14 (growth factor receptor bound protein 14)
- NCAM1 (neural cell adhesion molecule 1)
- IDH1 (isocitrate dehydrogenase (NADP(+)) 1)
- SULT1A1 (sulfotransferase family 1A member 1)
- TAGLN (transgelin)
- PHYH (phytanoyl-CoA 2-hydroxylase)
- EFNA1 (ephrin A1)
- SERPINF1 (serpin family F member 1)
- BTG2 (BTG anti-proliferation factor 2)
- SOX4 (SRY-box transcription factor 4)
- MAF (MAF bZIP transcription factor)
- LAMP2 (lysosome associated membrane protein 2)
- TP53I3 (tumor protein p53 inducible protein 3)
- DGLUCY (D-glutamate cyclase)
- DES (desmin)
- MAGEA3 (MAGE family member A3)
- MAGED2 (MAGE family member D2)
- SESN1 (sestrin 1)
- PGAP3 (post-GPI attachment to proteins phospholipase 3)
- PRUNE2 (prune homolog 2 with BCH domain)
- AOPEP (aminopeptidase O (putative))
- PPIC (peptidylprolyl isomerase C)
- NFIL3 (nuclear factor, interleukin 3 regulated)
- GSTA1 (glutathione S-transferase alpha 1)
- SOCS2 (suppressor of cytokine signaling 2)
- OSR2 (odd-skipped related transciption factor 2)
- POLD4 (DNA polymerase delta 4, accessory subunit)
- FOXN3 (forkhead box N3)
- SLC7A11 (solute carrier family 7 member 11)
- H2BC5 (H2B clustered histone 5)

Down-regulated or lower (137):
- ACOT7 (acyl-CoA thioesterase 7)
- ACTN1 (actinin alpha 1)
- ADRB2 (adrenoceptor beta 2)
- ALDH1A3 (aldehyde dehydrogenase 1 family member A3)
- ANP32E (acidic nuclear phosphoprotein 32 family member E)
- ARHGDIB (Rho GDP dissociation inhibitor beta)
- ASF1B (anti-silencing function 1B histone chaperone)
- ATAD2 (ATPase family AAA domain containing 2)
- AURKA (aurora kinase A)
- AURKB (aurora kinase B)
- BAG3 (BAG cochaperone 3)
- BIRC5 (baculoviral IAP repeat containing 5)
- BRCA1 (BRCA1 DNA repair associated)
- CCNA2 (cyclin A2)
- CCND1 (cyclin D1)
- CCNF (cyclin F)
- CD24 (CD24 molecule)
- CDC6 (cell division cycle 6)
- CDK1 (cyclin dependent kinase 1)
- CDK2 (cyclin dependent kinase 2)
- CEMIP2 (cell migration inducing hyaluronidase 2)
- CKS1B (CDC28 protein kinase regulatory subunit 1B)
- COL4A1 (collagen type IV alpha 1 chain)
- COL4A2 (collagen type IV alpha 2 chain)
- COL6A1 (collagen type VI alpha 1 chain)
- CXCL1 (C-X-C motif chemokine ligand 1)
- CXCL13 (C-X-C motif chemokine ligand 13)
- CYCS (cytochrome c, somatic)
- DCBLD2 (discoidin, CUB and LCCL domain containing 2)
- DKK1 (dickkopf Wnt signaling pathway inhibitor 1)
- DLGAP5 (DLG associated protein 5)
- DNAJC9 (DnaJ heat shock protein family (Hsp40) member C9)
- DPYSL2 (dihydropyrimidinase like 2)
- DTL (denticleless E3 ubiquitin protein ligase adapter)
- DUSP4 (dual specificity phosphatase 4)
- DUSP5 (dual specificity phosphatase 5)
- DUSP6 (dual specificity phosphatase 6)
- EFHD2 (EF-hand domain family member D2)
- EIF4E (eukaryotic translation initiation factor 4E)
- ENC1 (ectodermal-neural cortex 1)
- ENO2 (enolase 2)
- EPHA2 (EPH receptor A2)
- ETV1 (ETS variant transcription factor 1)
- ETV4 (ETS variant transcription factor 4)
- ETV5 (ETS variant transcription factor 5)
- FABP5 (fatty acid binding protein 5)
- FASN (fatty acid synthase)
- FEN1 (flap structure-specific endonuclease 1)
- FKBP5 (FKBP prolyl isomerase 5)
- FN1 (fibronectin 1)
- FOSL1 (FOS like 1, AP-1 transcription factor subunit)
- FSCN1 (fascin actin-bundling protein 1)
- GAL (galanin and GMAP prepropeptide)
- GALNT14 (polypeptide N-acetylgalactosaminyltransferase 14)
- GINS2 (GINS complex subunit 2)
- GPRC5A (G protein-coupled receptor class C group 5 member A)
- GTSE1 (G2 and S-phase expressed 1)
- HES1 (hes family bHLH transcription factor 1)
- HJURP (Holliday junction recognition protein)
- HMGA1 (high mobility group AT-hook 1)
- HMGA2 (high mobility group AT-hook 2)
- HMGB2 (high mobility group box 2)
- HSP90AA1 (heat shock protein 90 alpha family class A member 1)
- HSPH1 (heat shock protein family H (Hsp110) member 1)
- IER3 (immediate early response 3)
- IGFBP3 (insulin like growth factor binding protein 3)
- INHBA (inhibin subunit beta A)
- ITGA6 (integrin subunit alpha 6)
- ITGB5 (integrin subunit beta 5)
- JADE2 (jade family PHD finger 2)
- KCNN4 (potassium calcium-activated channel subfamily N member 4)
- KIF14 (kinesin family member 14)
- KRT18 (keratin 18)
- KRT6B (keratin 6B)
- LIF (LIF interleukin 6 family cytokine)
- LIG1 (DNA ligase 1)
- LMNB1 (lamin B1)
- LMNB2 (lamin B2)
- LYZ (lysozyme)
- MAD2L1 (mitotic arrest deficient 2 like 1)
- MCM10 (minichromosome maintenance 10 replication initiation factor)
- MCM2 (minichromosome maintenance complex component 2)
- MCM3 (minichromosome maintenance complex component 3)
- MCM4 (minichromosome maintenance complex component 4)
- MCM5 (minichromosome maintenance complex component 5)
- MCM6 (minichromosome maintenance complex component 6)
- MCM7 (minichromosome maintenance complex component 7)
- MELK (maternal embryonic leucine zipper kinase)
- MICB (MHC class I polypeptide-related sequence B)
- MKI67 (marker of proliferation Ki-67)
- MMP1 (matrix metallopeptidase 1)
- MMP9 (matrix metallopeptidase 9)
- MSH2 (mutS homolog 2)
- MUC5B (mucin 5B, oligomeric mucus/gel-forming)
- MYBL2 (MYB proto-oncogene like 2)
- MYO10 (myosin X)
- NCAPG (non-SMC condensin I complex subunit G)
- NEIL3 (nei like DNA glycosylase 3)
- NET1 (neuroepithelial cell transforming 1)
- NPAS2 (neuronal PAS domain protein 2)
- NT5E (5'-nucleotidase ecto)
- PA2G4 (proliferation-associated 2G4)
- PAICS (phosphoribosylaminoimidazole carboxylase and phosphoribosylaminoimidazolesuccinocarboxamide synthase)
- PHLDA2 (pleckstrin homology like domain family A member 2)
- PLAT (plasminogen activator, tissue type)
- PLAU (plasminogen activator, urokinase)
- PNP (purine nucleoside phosphorylase)
- POLR3K (RNA polymerase III subunit K)
- RGS4 (regulator of G protein signaling 4)
- RRM2 (ribonucleotide reductase regulatory subunit M2)
- S100A9 (S100 calcium binding protein A9)
- SLC20A1 (solute carrier family 20 member 1)
- SLCO4A1 (solute carrier organic anion transporter family member 4A1)
- SMC4 (structural maintenance of chromosomes 4)
- SPRY2 (sprouty RTK signaling antagonist 2)
- SPRY4 (sprouty RTK signaling antagonist 4)
- SPTAN1 (spectrin alpha, non-erythrocytic 1)
- SRSF7 (serine and arginine rich splicing factor 7)
- STC1 (stanniocalcin 1)
- STMN1 (stathmin 1)
- STX1A (syntaxin 1A)
- SYNCRIP (synaptotagmin binding cytoplasmic RNA interacting protein)
- TGFA (transforming growth factor alpha)
- TGFBR2 (transforming growth factor beta receptor 2)
- TGM2 (transglutaminase 2)
- THBS1 (thrombospondin 1)
- TLR4 (toll like receptor 4)
- TM4SF1 (transmembrane 4 L six family member 1)
- TMPO (thymopoietin)
- TPX2 (TPX2 microtubule nucleation factor)
- TRIP13 (thyroid hormone receptor interactor 13)
- TXNDC9 (thioredoxin domain containing 9)
- UAP1 (UDP-N-acetylglucosamine pyrophosphorylase 1)
- UBE2C (ubiquitin conjugating enzyme E2 C)
- VRK1 (VRK serine/threonine kinase 1)
- YWHAH (tyrosine 3-monooxygenase/tryptophan 5-monooxygenase activation protein eta)
- ZWINT (ZW10 interacting kinetochore protein)
